# CPC008 HEPG2 6H-ncgc00010428-03-10.0

Organism: Homo sapiens
Source: Enrichr library LINCS L1000 Chem Pert
Set type: genes differentially expressed after treatment with a drug or compound
Resource: https://clue.io/

Up-regulated or higher (57):
- SYNGR3 (synaptogyrin 3)
- ASF1A (anti-silencing function 1A histone chaperone)
- ERGIC3 (ERGIC and golgi 3)
- IGFBP1 (insulin like growth factor binding protein 1)
- CYP51A1 (cytochrome P450 family 51 subfamily A member 1)
- AMT (aminomethyltransferase)
- CASP6 (caspase 6)
- CIB2 (calcium and integrin binding family member 2)
- ADAMTS7 (ADAM metallopeptidase with thrombospondin type 1 motif 7)
- APOA1 (apolipoprotein A1)
- AASS (aminoadipate-semialdehyde synthase)
- EP300 (EP300 lysine acetyltransferase)
- AAK1 (AP2 associated kinase 1)
- CLDN15 (claudin 15)
- CACNB2 (calcium voltage-gated channel auxiliary subunit beta 2)
- CEP97 (centrosomal protein 97)
- ARHGAP35 (Rho GTPase activating protein 35)
- ADCY2 (adenylate cyclase 2)
- CPN2 (carboxypeptidase N subunit 2)
- CLN3 (CLN3 lysosomal/endosomal transmembrane protein, battenin)
- APEH (acylaminoacyl-peptide hydrolase)
- CDHR1 (cadherin related family member 1)
- DMWD (DM1 locus, WD repeat containing)
- C1orf35 (chromosome 1 open reading frame 35)
- NMT1 (N-myristoyltransferase 1)
- HLTF (helicase like transcription factor)
- CACNA1I (calcium voltage-gated channel subunit alpha1 I)
- TOX4 (TOX high mobility group box family member 4)
- HDAC6 (histone deacetylase 6)
- ALDOB (aldolase, fructose-bisphosphate B)
- LOXL1 (lysyl oxidase like 1)
- SLC5A6 (solute carrier family 5 member 6)
- ANKRD12 (ankyrin repeat domain 12)
- PRMT2IP (PRMT2 interacting protein)
- CA4 (carbonic anhydrase 4)
- APBA1 (amyloid beta precursor protein binding family A member 1)
- CENPS (centromere protein S)
- UTP25 (UTP25 small subunit processome component)
- TIMM9 (translocase of inner mitochondrial membrane 9)
- WDR26 (WD repeat domain 26)
- CD81 (CD81 molecule)
- CASKIN2 (CASK interacting protein 2)
- BMP10 (bone morphogenetic protein 10)
- CYP3A43 (cytochrome P450 family 3 subfamily A member 43)
- ATN1 (atrophin 1)
- PTK2B (protein tyrosine kinase 2 beta)
- EPOR (erythropoietin receptor)
- ARIH1 (ariadne RBR E3 ubiquitin protein ligase 1)
- BNC2 (basonuclin zinc finger protein 2)
- SLC14A2 (solute carrier family 14 member 2)
- ERLIN1 (ER lipid raft associated 1)
- AOX1 (aldehyde oxidase 1)
- SLC25A46 (solute carrier family 25 member 46)
- AURKA (aurora kinase A)
- DAP (death associated protein)
- CTF1 (cardiotrophin 1)
- ATP9B (ATPase phospholipid transporting 9B)

Down-regulated or lower (20):
- PEA15 (proliferation and apoptosis adaptor protein 15)
- ZNHIT6 (zinc finger HIT-type containing 6)
- CCZ1 (CCZ1 vacuolar protein trafficking and biogenesis associated)
- CDC14B (cell division cycle 14B)
- NRIP3 (nuclear receptor interacting protein 3)
- REEP4 (receptor accessory protein 4)
- PSMB10 (proteasome 20S subunit beta 10)
- BLMH (bleomycin hydrolase)
- OR10J1 (olfactory receptor family 10 subfamily J member 1)
- KRT31 (keratin 31)
- DRD1 (dopamine receptor D1)
- SHTN1 (shootin 1)
- ZNHIT2 (zinc finger HIT-type containing 2)
- TMEM230 (transmembrane protein 230)
- HTR3A (5-hydroxytryptamine receptor 3A)
- ZNF783 (zinc finger protein 783)
- CCDC33 (coiled-coil domain containing 33)
- CCDC40 (coiled-coil domain 40 molecular ruler complex subunit)
- PTMA (prothymosin alpha)
- DCP1A (decapping mRNA 1A)
